Fenbendazole-375 mg/kg in Corn Oil-Rat-Liver-5d
Rattus norvegicus, Enrichr library DrugMatrix

Set type: genes differentially expressed in rat or human cells and tissues after a compound
Resource: https://ntp.niehs.nih.gov/drugmatrix/

Up-regulated or higher (335):
C2 Fmo3 Tnfrsf12a Il1rap Slc25a20 Hspa8 Spp2 Pon2 Dstn C5h1orf210 Slc20a1 Ndufs6 Acox1 Ephx1 Paics Acox2 Cnn3 Slc25a3 Psmb3 Sult1a1 Vnn1 Exosc4 Slc3a2 Atf3 Popdc2
Cth Atp5po Mrps25 Rps15 Rpl10 Hsd17b12 Snrpel1 Snrnp25 Cbs Nek7 Adh1c Cd63 Ehhadh Ndufa3 Cpt2 Retsat Hnrnpk Cltc Tmem223 Psma2 Eci3 Adora3 Lamtor2 Apoe Ebp
Ceacam1 Osgin1 Amacr Ppp4r3a Hmga2 Cr1l Cyp1a1 C1qa Pccb Atp5mf Pnp Ctss Glyatl2 Crot Cyp2e1 Nupr1 Rpsa Ywhah Hprt1 Azgp1 Psmb2 Serpina3n Lcn2 Apoc1 Uqcrc2
Use1 Rps8 Tuba1b Gclm Ggh Lcat Churc1 C1qb Fgf9 Ugt2b15 Stip1 Pgam1 Rab5if Mlycd P4hb Tnni3 Atp5f1d Apoa2 Cp Tpt1 Hadhb Nedd8 Sod1 Vdac3 Clu
Ccl6 Igfbp2 Gchfr Trappc6a Enc1 Cfl1 Hmgn1 Psmb7 Mrpl17 C1s Bola1 Hspe1 Rps5 Ap2m1 Btg2 Rpl6 Smad5 Tmem176a Crat Pdia4 Tmt1a Vps51 Selenow Pecr Rpl32
RGD1564906 Rnf7 Pnrc1 Cd302 Ldhal1 Nme2 Nqo1 Cyp3a23-3a1 Acadm Ttn Grpel1 Hacl1 Srsf11 Ppcs Ankrd10 Sdf4 Mpc1 Kmo Cpt1a Cd74 Fkbp11 Ahcy Tprg1l RT1-Da Pold4
Glod5 Rdh7 Tm4sf4 Hikeshi Tmem50a C4bpa Urah Psme1 Sub1 Atp6v1f Acp2 Psmc2 Nfe2l2 Emc3 Sdcbp Capn15 Timm8a1 Acaa2 Tmbim6 Akr1d1 C4bpb Mmp2 Atp5pb Tubb4b Ctsl
Gjb1 Fh Fcgrt Hypk Tnf Npm1 Skic8 Pld2 C1qbp Kcna2 Cela1 Scn4a Rps10 Irak1 Asgr1 Akr7a3 Rnf139 Tmem14c Junb Cyp3a18 Hp Pdk4 Abhd8 Psmc1 Rexo2
Mrps33 Pkdcc Mrps5 Timm13 Fabp7 Txnip HSD3B Idi1 Psma6 Sar1b As3mt Klf6 Chpt1 Acat1 Bsg Tmed2 Ifrd1 Ets2 Plg C5l1 Ndufb7 Fmo5 Msmo1 Dnajc3 Ephx2
Slc2a2 Mrpl18 Ghdc Plpp2 Cox5a Apoa1 Ndufa5 Mbl1 Cycs Usp18 Auh Lrp11 Abcb6 Kynu Gadd45a Sephs2 Apcs Cyp2c6 Ppm1b Cidea Serpina10 Plekhb1 Hrg Slc6a13 Cox8b
RGD1565157 Selenof UGT1A6 Dapk1 Eif4ebp1 Adtrp Gdi2 LOC120102456 Pck1 Mrpl32 Stradb Gnmt Hsd17b10 Chst10 Inhbe LOC679725 Slc27a2 Gstm1 Slc10a1 Timm23 Nme1 Stard10 Prdx1 Unc50 Atp5mc2
Bcap31 Gsta2 Nlgn2 Cyb5a Fabp1 Decr1 Rps17 Banf1 Perp LOC364802 Acta2 Clec4f Rbbp7 Tmem205 Cfi Babam2 C1qc Smim14 Trir Hmgcr Ndufb8 Dcn Nudt7 Calm2 Insig2
Ebpl LOC120101643 Sult1b1 Herpud1 Cyp2c22 Tmem97 Fos Eif5 Hmgcs1 Cd36 Cyp51 Zfp36l1 Ndfip1 Zfp36 Mfsd2a Ces1c Sult1e1 Msrb1 Psma4 Orm1 Stmn1 Rab29 Pgrmc1 Pabir1 Hsd17b6
Ddx27 Cept1 Tsku Timm10b Rpl12 Pgap6 Pbld1 Hsd3b7 Hspb8 Psma1

Down-regulated or lower (265):
A2m, Aadac, Abca8a, Abcb11, Abcc2, Abcc6, Abhd2, Acly, Acsl1, Acsl4, Acss2, Acy1, Adipor2, Agxt2, Akr1a1, Akr1c14, Alad, Alas2, Alb, Alcam, Aldh3a2, Aldh6a1, Amfr, Ammecr1l, Ang,
Anxa1, Aox1, Apoa5, Arl1, Asic3, Aspg, Atp5f1a, Atp5mc1, Atp5mc3, Avpr1a, Baat, Bach1, Bkgd, Bri3, C17h6orf62-ps1, C3, C9, Ca3, Carhsp1, Cavin3, Cdc50a, Cdh1, Cdo1, Cggbp1, Cideb,
Clpx, Coa5, Comt, Copa, Cops4, Copz1, Cox7b, Cpb2, Cpn1, Creg1, Creld2, Crem, Csrp1, Ctsh, Cul3, Cxcl12, Cxxc5, Cyp2c11, Cyp2f4, Cyp4f6, Cyp7a1, Dab2ip, Ddc, Ddx6, Dgat2,
Dhrs1, Dhrs3, Dhtkd1, Dio1, Dnase1l3, Dnpep, Dpys, Echs1, Eef1b2, Egfr, Ei24, Eif2s2, Eif4g2, Esd, Etfb, Ethe1, F10, Fads1, Fads2, Fam120a, Fasn, Fbp1, Fbxo7, Fbxo9, Fcna,
Fetub, Fgb, Fgfr2, Flna, Fth1, G0s2, G6pc1, Gamt, Gars1, Gbe1, Gc, Gk, Gnb1, Gne, Grhpr, Gstt3, Gucy1b2, Hal, Hao2, Hbs1l, Helz2, Hoga1, Hsd17b2, Hspa5, Ibsp,
Itih3, Itih4, Ivd, Ivns1abp, Jade1, Khk, Lamtor1, Ldha, Lman1, LOC100125365, LOC685548, Lrp1, Lsm14a, Macrod1, Maob, Marchf6, Mcee, Mgat4b, Mgst1, Mpnd, Mpp1, Mrfap1, Mrpl15, Mrpl28, Mrps16,
Mrps24, Msl2, Mtarc1, Mtarc2, Mtch2, Mvd, Napa, Naxd, Nfib, Nit1, Notch2, Nr1h4, Nrep, Nsun2, Pah, Papss2, Pdia3, Pdia5, Pef1, Pemt, Phb2, Pigr, Pitpnb, Pkig, Pklr,
Plaat3, Plpp3, Pmvk, Pon1, Ppa1, Ppp1r3c, Prg2, Prlr, Prodh2, Prph, Psmg1, Ptgis, Pts, Pttg1ip, Puf60, Pxmp2, Pxmp4, Pyroxd2, Rack1, Rarres2, Rbpms2, Rcbtb2, Reln, RGD1309362, RGD1565889,
Rida, Rnase4, Rnf10, Rpl39, Rps11, Rps3a, Rps6, S100a4, S100a9, Samm50, Sc5d, Scp2, Sdf2l1, Sdhb, Secisbp2l, Selenop, Serpind1, Serping1, Sert1, Sf3b2, Shmt2, Sigmar1, Slc19a2, Slc22a18, Slc37a4,
Slco2b1, Smpd1, Snx3, Snx5, Sparc, Sqor, Srd5a1, St3gal6, Stac3, Stat2, SULT1C1, Sult2a1, Sumo3, Swi5, Sypl1, Taldo1, Tcp1, Tmcc2, Tmed7, Tmem134, Tmem256, Tmpo, Tnfaip1, Tram1, Tsc22d1,
Tst, Ttc1, Ube2z, Ugdh, Ugp2, Upb1, Uso1, Usp38, Vkorc1, Wbp1l, Wfdc2, Xpo7, Ythdf1, Zfand6, Znrf1
